Organism: Mus musculus
Source: Enrichr library HDSigDB Mouse 2021
Set type: gene signatures collected for Huntington's disease research
Resource: https://www.hdinhd.org/

Genes (856):
Psmc2, Sobp, Bex1, Ddx49, Dhfr, Sqstm1, Zbtb22, Gprin3, Zik1, Rasa4, Get1, Uchl1, Lypla1, Upf3a, Plod2, Rps29, Cbx8, Nyap2, Mrpl27, Trim66, Pcdhb13, Nup133, Rps23, Thap2, Nsg2,
Adamts6, Kat2a, Arl10, Rps24, Stk24, Lrch2, Mthfd2l, Dapk1, Odf2l, Ect2, Parva, Odr4, Mrpl11, Cep192, Sostdc1, Mettl14, Dzip1, Rps6ka6, Eif1ax, Fubp3, Ppp2r5e, Prps2, Rnpep, Fstl4, Rfc1,
Ubiad1, Psma6, Plaat1, Gas5, Txnip, Sdad1, Arfip1, Angpt1, Rps27a, Dcp1a, Lamtor1, Cdc40, Ankrd45, Qtrt2, Cfap69, Rassf5, Sfxn1, Pcdh10, Ebf4, Vbp1, Plppr1, Copg2, Rhob, Chd3, Agk,
Pex11a, Zup1, Cc2d1a, Vezt, Dtwd2, Rcl1, Nol4l, Fnip1, Wdsub1, Clns1a, Pwwp3b, Gprasp2, U2af1, Tubb2b, Smyd5, Ddr2, Macrod2, Unc13b, Sgcb, Qsox2, Tmem131l, Mpdz, Asic2, Isoc1, Cep68,
Pcdhb16, Nfya, Eif2ak2, Srsf12, Tubb2a, Gpatch1, Zc3h7b, Chuk, Trpc6, Atrx, Rpl35a, Csmd3, Tnc, Zbtb37, Mageh1, Raver2, Tceal3, Haus2, Prdm8, Castor2, Sdk1, Drp2, Pde1b, Necab1, H3c13,
Pabpc1l2b, Tmem19, Jazf1, Rpl5, Prdx1, Sephs1, Alcam, Rapgef1, Cct7, Bbx, Rpl9, Shfl, Usp29, Bahcc1, Fbxo21, Nphp1, Nemp2, Notch2, Ubxn8, Cmpk2, Csf2ra, Akr1a1, Cdh10, Ogfr, Rps18,
Prkra, Tcerg1, C1d, Mrpl47, Sfmbt2, Myo19, Cacfd1, Akr1b7, B3galt5, Ate1, Miga1, Hspa13, Scamp1, Upp1, E2f3, Ift122, Nsa2, Hnrnph2, Bet1, Snrpd2, Marchf7, Elmod2, Aacs, Bend7, Wtip,
Fam221a, Galk2, Nap1l3, Apool, Cfap298, Gpr153, Ndufa1, Rpl11, Kcnb2, Samd14, Gprin2, Txndc5, Frmd3, Calb2, Radil, Map3k1, Fam163b, L3mbtl3, Cacna2d1, Tmx3, Kptn, Rpp40, Rps2, Pax6, Adgrb2,
Brf2, Syt16, Aggf1, Arfgef3, Rbbp6, Ppp2r3a, Zfpm1, Cntn5, Jade3, Cip2a, Gkap1, Scn3b, Tet2, Wdr17, Cntnap2, Tbc1d31, Epha5, Pcdhb7, Parl, Nudt6, Lrtm2, Nlgn1, Pcdh7, Prmt2, Atad5,
Minar1, Cops5, Eid2b, Cetn2, Rbsn, Eif2s2, Igsf10, Aff2, Ranbp17, Igsf3, Poglut3, Sncaip, Rnps1, Avl9, Sema3a, Smpd2, Hspa2, Mal2, Meis1, Khdrbs2, Rcn2, Alyreffm7, Pygo2, Nmi, Gbp11,
Gas6, Slc31a1, Phc1, Slc6a15, Smoc1, Naa30, Ikzf5, Snapin, Tanc2, Thumpd1, Acsl5, Pcbd1, Mir99a, Pcdhb15, Pag1, Mtarc2, Map3k5, Hmgb3, Glra2, Tbc1d19, Csrnp3, Plxnc1, Apmap, Actg1, Fkbp1b,
Pask, Eid1, Rabggtb, Riox2, Rpl17, Rpl8, Tram1l1, Scarb1, Mocs2, Hs3st5, Kctd3, Kazn, Lrpap1, Srsf6, Cbr1, Ankrd27, Magi3, Gca, Gpkow, Mtrf1l, Bptf, Exd2, Mark4, Smyd2, Psmd3,
Riok1, Satb1, Cbx4, Pcgf3, Metap1d, Ammecr1, Tlk1, Atp6v1h, Atad2b, Mab21l2, Trnau1ap, Ascc2, Slco4c1, Calml4, Atpaf2, Ids, Tmsb4x, Fcgrt, Prrg3, Taf4b, Csmd1, Rad54l2, Barhl2, Mrps18a, Tmem168,
Atxn7l3, Pcdhb3, Dyrk2, Mospd1, Eny2, Ccnl1, Etfbkmt, Washc5, Rps13, Rfx5, Pde3a, Adcyap1r1, Pcdhb17, Hs2st1, Agps, Dok6, Crppa, Fus, Rpl22, Nkapd1, Parp12, Zfp37, Pspc1, Rpl23a, Cemip,
Cirbp, Zwint, Kcnk2, Rpl19, Mcrs1, Hook1, Sptssa, Yeats4, Fxyd6, Adrb2, Wdr6, Map9, Erh, Thoc1, Mrln, Snx2, Slc25a17, Pcdhb18, Arhgef6, Rps14, Tmsb10, Sae1, Rps20, Tlk2, Polr2a,
Slc39a6, Xrcc4, Btbd8, Muc15, Arl6ip4, Fnbp1l, Cspp1, Crls1, Rps7, Ppihl, Rplp1rt, Bmp5, Nup210, Intu, Morn4, Zic3, Mrps31, Gtf3c3, Rfc2, Lrp1b, Mettl1, Cacna1d, Sh3yl1, Rps12, Ankrd44,
Nynrin, Eif4a2, Ifnar2, Rab18, Adgra3, Glb1, Dchs1, Hjurp, Syn3, Rrp15, Ptrh2, B3gat2, Basp1, Sqle, Klhl7, Exoc7, Gtf2ird2, Alg10, Pfdn5, Zdhhc22, Aldh18a1, Tcp1, Gk5, Shtn1, Fam149a,
Ufc1, Ghr, Gtf3c6, Rpl24, Bcas2, Erap1, Fgf5, Bex6, Pdcl3, Tank, Grm5, Tm2d1, Zfand6, Dclk2, Cd302, Usp11, Hdx, Senp6, Zcchc8, Ergic3, Tbca, Gsto1, Uchl3, Dnajc13, Bcl2l13,
Slitrk3, St6galnac5, Elovl2, Jakmip1, Msh2, Satb2, Stil, Haus7, Adamts18, Nfyc, Sap18, Marcks, Blmh, Borcs7, Psma2, Adgrl2, H2ac4, Myo9a, Rps17, Zfp90, Cks2, Pgrmc1, Nudt10, Ptprf, Copb1,
Pex7, Ccnyl1, Mfn1, Mtbp, Ska2, Smc2, Sox5, Bccip, Atp13a3, Sdc2, C1galt1, Vps37a, Cinp, Ace, Mrpl23, Rpl37rt, Pten, Arhgap29, Bnip2, Ttll1, Rpsa, Eif4a3l1, Tsen15, Csmd2, Psme1,
Snx4, Me3, Pold3, Tspan33, Pcgf1, Cdh18, Fbxo10, Wdr59, Sox11, Npm1, Sh3rf3, Mir1291, Eps8, Plod3, Pcdhb4, Rpl3, Snx1, Tomm20, Gstz1, Dnal1, Ywhab, Adck5, Tlx3, Srp14, Ttc32,
Ano5, Alkbh8, Fstl5, Minpp1, Surf1, Ensa, Gtf2a1, Mars2, Hcn3, Rpl23, Gpr45, Rprm, Tmeff1, Rbbp8, Mmp16, Cep112, Ppil3, Parp8, Tpx2, Sox4, Ift57, Slc44a5, Plpp7, Rps15a, Wsb1,
Rnf138rt1, Galntl6, Mir369, Polr1d, Tnik, Dmwd, Mvd, Lgr5, Stk32c, Ppp2r2b, Psmc6, Ern1, Nfib, Sumo3, Pdk1, Pccb, Optn, Taf1b, Ubr3, Gtf2f1, Fchsd2, Pak5, Agpat4, Ggh, Rbm28,
Nol6, Sun1, Caprin2, Sack1h, Maged2, Nipsnap1, Pomgnt1, Eif3e, Usb1, Mindy3, Mtg1, Cd200, Cd70, Cep70, Pa2g4, Rmdn2, Golph3l, Pdgfc, Mb21d2, Epha7, Tsga10, Hfm1, Nhej1, Rimklb, Zranb3,
Myd88, Msi1, Pnma3, Arf4, Ica1l, Gnb4, Marchf9, H3c15, Snrnp70, Tbr1, Epc2, Bcl2l11, Samd9l, Nrg3, Qpct, Cdc16, Srsf10, Hsd17b7, Prlr, Nol4, Abt1, Tet1, Sf3b6, Asxl3, Lrrtm2,
Bub3, Ell2, Ift56, Spg21, Snx8, Sccpdh, Rpl7a, Cibar1, Chchd7, Ccdc71l, Rsrc1, Rps25, Zcchc14, Pcdhb22, Gulp1, Nucb2, Dcaf7, Nav3, Rgs19, Rps19, Ebf1, Rgs9, Dsel, Fam3c, Alg6,
Trim13, Slitrk2, Zgrf1, Epha6, Tro, Sft2d3, Mir136, Mir488, Wdr91, Wdr48, Ube3b, Katnip, Acyp2, Prps1, Atr, Bmi1, Brinp2, Sfrp4, Snx24, Ankrd50, Dpysl3, Slc25a27, Grik5, Gpd1l, Eloa,
Tmem86b, Cidea, Ppp1r14c, Stimate, Maip1, Mrpl20, Psme2, Mark1, Ccdc90b, Nfrkb, Chrna7, Dis3, Pip4k2b, Bach1, Decr1, Adcy5, As3mt, Chpf2, Fancl, Anapc15-ps, Man2a1, Sorbs2, Zfhx4, Stam2, Casd1,
Astn1, Mtfmt, Ppm1e, Trank1, Copz1, Pcdhb2, Cmss1, Nfyb, Robo2, Fbxo11, Prdm2, Cdh20, Fam110b, Nr2f1, Dgat1, Dscam, Commd7, Stk39, Pmm2, Slc6a7, Cryl1, Lurap1l, Rnf180, Npat, Guf1,
Exog, Dcaf12l1, Rnf2, Vat1l, Rps4x, Atp2b4, Tmem68, Steap2, Zc3h13, Nudt21, Ddx10, Ift74, Rai2, Rit2, Cox4i1, Prr11, Mapkbp1, Rpl35rt, Rpl6, Tceal8, Nfxl1, Aff3, Cav2, Cct6a, Unc119,
Tirap, Ubxn1, Haghl, Srek1, B3galt6, Nipbl, Gstt2, Itch, Ccnd1, Shmt2, Lrrc4c, Nrde2, Hnrnpr, Pcdh11x, Tns3, Timp2, Tbc1d16, Taf1, Hsf2, Ephb1, Scmh1, Qtman, Clcc1, Erbb4, Xrn2,
Ago4, Tceal1, Cenpn, Stk3, Ptbp3, Brpf3, Ik, Gspt2, Faim, Prdx2, Dnajc15, Rpl31, Txnl4b, Rpl15, Adprm, Cul5, Paqr3, Rpl7, Syndig1l, Brinp3, Taf5l, Synpr, Rps5, Coq7, Maoa,
Dnajc1, Cdk10, Pdss2, Klhl12, Nfia, Stx18, Rab36, Rgs17, Rnf217, Mzt1, Dzip3, Plag1, Magoh, Cdc45, Hs6st3, Eea1, Fbxo25, Lrrc7, Tfdp2, Tra2a, Pak3, Cirsr, Ercc1, Meg3, Nalcn,
Ier5, Rbm26, Nexmif, Clip4, Ubb, Mnat1, Tmtc2, Ino80c, Rock1, Prnp, Rap2c, Tmem183a, Ppp1r26, Oprl1, Otub2, Zbtb10, Cep44, Celf2, Ralgps2, Cwc15, Ccdc77, Ubxn11, Mrpl33, Dlg3, Wtap,
Otx2, Rpl26, Memo1, Trip12, Ezr, Gpatch8

Gene set: Genes Up-Regulated In Expression In Cerebellum Of 10 Wk N171-82Q HD Mice GSE44306
Study: GSE44306
